Organism: Homo sapiens
Source: Enrichr library LINCS L1000 CRISPR KO Consensus Sigs
Set type: genes differentially expressed after knockdown, knockout, mutation or overexpression of the named gene
Resource: https://maayanlab.cloud/sigcom-lincs/#/Download

Up-regulated or higher (240):
ABCG1, ABCG2, ACE2, ADAT1, AFF1, AGRN, AHSP, ALDOB, ALOX5AP, ANXA3, AOC1, ARID4B, ATF3, ATXN1, BCL2A1, BCL3, BIK, BIRC3, BLVRB, BPI, BST2, C1QA, CA2, CAMK2N1, CASP10,
CASP7, CCL20, CDA, CDC42, CDKN1A, CEACAM6, CENPU, CHGB, CHMP4A, CHMP5, CITED2, CLC, CLTB, CPVL, CRISP3, CROT, CTSG, CXCL10, CXCL11, CXCL2, CXCL3, CXCL8, DCTN4, DDX60, DEFA4,
DEFA5, DEFB1, DHRS9, DLC1, DNAJA1, DNAJC15, DNAJC6, DUSP5, EEF1A2, EGR1, EGR2, EPHB2, ERAP2, FAM13B, FAS, FAXDC2, FOLR1, FOSB, FOSL2, FOXF1, FYB1, GADD45A, GALC, GALNT12, GALNT14,
GATA6, GATM, GBP1, GBP2, GGT1, GIMAP4, GNAS, GNE, GNS, GPM6A, GPX3, GRB7, HBD, HERC5, HERC6, HMOX1, HOXB7, HSPB8, ID2, IER5, IFI27, IFI35, IFI44, IFI44L, IFI6,
IFIT1, IFIT2, IFIT3, IFIT5, IGF2BP3, IGSF3, IL1B, INAVA, INSM1, IRF7, ISG15, ITGA3, IVNS1ABP, KCNJ16, KCNK3, KLF1, KLF4, KYNU, L1CAM, LAMP3, LCN2, LGALS3BP, LITAF, LRRN3, LY6E,
MAF, MAFF, MAGEA3, MAGEA6, MAP1LC3B, MBOAT7, MDK, MELK, MGAM, MGLL, MITF, MLLT3, MMD, MMP8, MNDA, MS4A3, MVP, MX1, MX2, MXI1, NCOA4, NFKBIE, NR4A2, NR4A3, NRCAM,
OAS1, OAS2, OAS3, OASL, OLFML2A, P4HA2, PARP12, PBLD, PCLAF, PDGFC, PDLIM1, PDZK1IP1, PIP4K2A, PIP5K1B, PKM, PLAC8, PLAT, PLCB1, PLCL2, PLIN2, PLK2, PLSCR1, PLXNB2, PMEPA1, PODXL,
PPDPF, PPM1D, PRKACB, PROM1, PRSS21, PTPRO, RAB11FIP1, RAB9A, RAPGEF2, RB1, RBM47, RCAN1, REEP1, REEP5, REG1A, REG1B, REG3A, RHOBTB3, RHOF, RIOK3, RNASE2, RNASE3, RPS27L, RSAD2, RTN2,
S100A12, S100P, SAMSN1, SCARB2, SEZ6L2, SH3GLB1, SLC3A1, SLC4A1, SLC7A7, SMAD3, SMC1A, SNAP25, SORT1, SP110, SPATS2L, SRGN, ST13, STAT1, STOM, STXBP2, SV2B, SYNGR2, TAL1, TCN1, TDRD7,
TENT5A, TENT5C, TGM2, TNFSF10, TOB1, TPM4, UBE2E1, UBE2L6, UCP2, USP18, VAMP8, WFDC1, XAF1, ZC3H12A, ZMAT3

Down-regulated or lower (246):
ACTA1, ACYP1, ADCY2, ADD3, ADGRA3, ADIPOQ, AEBP1, AK1, AKR1C1, AKR1C2, AKR1C3, ALDH1A1, ANKRD10, ASPN, ATP6V0E2, AURKB, AUTS2, AZGP1, BGN, C1R, C1S, C3, CACNA2D2, CAMKK2, CCL19,
CCN2, CD320, CD52, CD81, CDC20, CDH1, CFB, CFD, CHI3L1, CHRDL1, CILP, CLNS1A, COL10A1, COL11A1, COL14A1, COL16A1, COL1A2, COL3A1, COL5A1, COL5A2, COL6A1, COL6A2, COMP, COQ8A, COXFA4L2,
CRABP1, CRABP2, CTSK, CXCL14, CYP1B1, CYP2A6, DCN, DDHD2, DDX3Y, DHCR24, DHRS1, DLGAP5, DSC3, DSCC1, DSG3, DSP, E2F5, EFEMP1, EIF1AY, ELN, ELP5, EML3, ENAH, ESD, ESR1,
EXPH5, FABP4, FABP5, FADS2, FAP, FBLN1, FBLN2, FBN2, FBXO21, FERMT1, FGFBP1, FKBP10, FUS, FZD10, GAL, GAS1, GAS2, GAS7, GLUL, GPM6B, GPSM2, GPX2, GSAP, GSTA4, GSTT1,
HAT1, HLA-DQB1, HMGB1, HMGCS1, HNRNPA3, HYOU1, ICMT, ID1, ID4, IFITM2, IFITM3, IGF1, IGFBP2, INHBA, ISLR, ITGBL1, KANK1, KDM5D, KLF5, KRT14, KRT15, KRT16, KRT17, KRT5, KRT6A,
KRT6B, LCK, LEF1, LGR5, LHFPL6, LMNB2, LRRC15, LRRC17, LTB, LYZ, MAD1L1, MEF2C, METRN, MFAP2, MFAP5, MGP, MICAL2, MMP2, MMP9, MNAT1, MPZL2, MSMO1, MT1E, MT1X, MTCL1,
MXRA7, MYH10, MYH11, NKTR, NOTCH1, NRN1, NTRK2, NUP160, OGN, OLFML2B, OXA1L, PAFAH1B3, PAN2, PCOLCE, PDGFRA, PDGFRL, PGGHG, PIMREG, PLEKHJ1, PLIN1, PLS3, PLXNB1, POGLUT2, POLR2L, POSTN,
PRMT3, PSMD13, PTGIS, PXDN, RBP4, RECQL, RFC5, RPA3, RPS4Y1, RRBP1, RUFY3, S100A2, SCGB2A1, SCUBE2, SDC1, SERPINB5, SERPINE2, SERPINF1, SFRP1, SFRP4, SIRT3, SLC27A5, SLC46A3, SLPI, SMCO4,
SMIM8, SNAI2, SNED1, SNX7, SORBS1, SORL1, SPARC, SPARCL1, SPON1, SPRR1A, SPRR1B, SPRY2, SQLE, SRPX, STK10, STK39, SULF1, SYBU, TAGLN, TARDBP, TCF4, THBS2, THBS4, THY1, TMEM14A,
TMEM204, TMEM267, TMEM41B, TMT1A, TNNI2, TP63, TRIM29, TRMT11, TSPYL5, TXNDC9, UAP1, UCHL1, UGDH, USP9Y, VPS72, VTCN1, WFDC2, ZBTB35, ZCCHC24, ZNF395, ZNF423

Gene list: OSCAR
